Amlexanox Ikk-Ɛ Tbk1 Nf-Κb GSE110206 1
Homo sapiens, Enrichr library RNAseq Automatic GEO Signatures Human

Study: GSE110206
Set type: genes differentially expressed between conditions of a GEO RNA-seq study

Up-regulated or higher (250):
NR3C2, ZNF677, FOSB, SNURF, IFT70A, AL513122.2, FZD4, NXPE3, GFOD1, CT45A6, PCDHB7, PCDHB16, XPO4, CFAP210, KCNJ6, EBF4, IPCEF1, NCKAP5, SOWAHB, PTEN, BZW1P2, HYPK, GPR137C, NUDT5, AOX1,
MTHFD2P1, RP11-903H12.5, CCDC87, CEP162, ST3GAL6, TMEM237, AK7, GOLGA2P5, CDC20B, TNR, SFT2D2, CTA-963H5.5, CFAP69, FANCM, CASD1, PCLAF, CSAG1, BEND6, STMN1, ZNF101, IGLV5-52, CEP164P1, NCAPG, DTWD2, CFAP43,
ABHD17B, PPP1R12B, BRCA1, SREK1IP1, IFT70B, AMY2B, DSCC1, TMED7-TICAM2, RP11-29H23.5, CBLN2, C6orf163, DHFR, NPFFR1, CPEB2, CIMIP5, GPRC5D, ZNF969P, TMEM265, RPS6KL1, COL7A1, SPIN2A, MIS18BP1, RP13-39P12.2, DCUN1D1, BLOC1S5-TXNDC5,
PAPOLA, MPP3, COX16, AL513122.1, OAF, UHMK1, RP11-134F2.8, ZNF155, PALB2, SLC39A10, SMG1P1, KLLN, ERI2, AP000275.65, TP53INP1, ATR, CBX5, NBEAP3, ZNF492, SSC4D, TTLL13, MAD2L1, ESCO2, SEMA4D, CLSPN,
SPARC, TMEM143, MSL3, UGT1A1, HCAR1, H4C3, RP11-468E2.4, RP11-1070B7.1, SOX4, HOXA4, EPPIN, KBTBD11-OT1, RFX3, SLC15A2, VAV3, ZNF625-ZNF20, PPP1R9A, RP11-307A17.2, LRRC37A9P, C3orf80, QRICH2, ZNF180, LIMS1, RP4-613B23.5, ZNF780B,
ANKRD44, CHMP1B2P, CTAGE15, ZNF852, DELEC1, SLC4A8, GINS1, KLHL15, DNAH5, RP11-1280N14.3, AC010970.2, ZNF738, TRIM73, LRRC58, TPTEP1, TUBB1, BARD1, AL049829.1, ZNF321P, RBL1, MED21, FAM47E-STBD1, CEBPZ, RAD51C, SULT1C2,
AC145212.1, PMS2P2, IL6ST, LARGE1, DSTNP1, INO80B-WBP1, HNRNPA1P54, FST, APAF1, GAB3, ZNF345, RP11-141C7.5, PKIA, KCTD6, GSTCD, LEPROT, MEOX1, TIGD7, STRIP2, DPY19L2P1, PHACTR3, TPO, CTD-2331H12.8, EFCAB3, ZNF90P1,
LAMTOR3, RP11-61L23.2, CGREF1, EIF4EBP3, GEN1, AL365202.1, BTBD8, SCUBE3, LRRC74BNL, MYLIP, GSTM3, SLC35F4, BRCA2, GCNT1, ZNF43, COBLL1, AC003005.4, TSPAN18, TEX15, DCK, HAVCR1, TBC1D3D, NUBPL, MAP3K1, RINT1,
RAB43P1, CFAP206, VN1R81P, PEG10, EPM2AIP1, TSPEAR, ITGA2, AC092881.1, PRR5-ARHGAP8, EPB41, METTL25, MAP3K8, CENPF, FSTL5, ASB14, L3MBTL3, TLR6, FGF7, SGMS2, BRI3BP, CA5B, TBC1D31, ARB2A, BRIP1, TOR1AIP1,
FDXACB1, DRC8, CLCN3, GNG4, SPCS3, AC013467.1, PMS1, AC037459.4, GRM8, DLG2, ATM, PGM2L1, ZNF490, SLC16A7, RP11-526D8.11, BMS1P22, SNTB2, RAD51AP1, RAD50, SORD2P, CIP2A, STAG3, VMAC, OTULINL, AC008522.1

Down-regulated or lower (250):
ABHD12B, AC011330.5, AC027612.6, AC069368.3, AC090945.1, AC244489.1, ACP7, ADAMTS1, ADAMTS3, ADAMTSL4, ALDOC, AMOTL2, AMPD3, ANGPTL4, ANO7L1, AP000304.12, APOC1, ASS1, ATP5MF-PTCD1, AVPI1, AZIN2, BCAN, BCAR3, BORCS8-MEF2B, C15orf61,
CATSPERG, CCDC163, CCND2, CD101, CDHR1, CDK18, CDPF1, CFAP300, CFAP92, CFL1P1, CHD5, CITED2, CLCF1, CLDN3, COL9A2, CRIP2, CRIPAK, CTD-2192J16.20, CTD-2192J16.22, CTD-3105H18.18, CX3CL1, DAGLB, DAQB-143M3.10, DDX11L2, DOK1,
DUSP5, ECH1, EEF1A1P5, EEF1A2, ELL, EML2, ENDOG, ENO2, EPHA1, EPHA2, EPN3, ERVV-2, EXD3, FAM117A, FAM131A, FAM156B, FAM27B, FBXL14, FLYWCH1, FNDC10, FRY, FSTL4, FTCDNL1, FTL, GATD3,
GBP5, GBX2, GDF15, GJB2, GMDS, GMEB2, GP6, GPR37, GPRC5C, GRAMD1A, GTSF1, GVQW1, HCG4P3, HMOX1, HSPE1-MOB4, IER5L, IGFBP6, IGHVII-30-43, IL21R, IL22RA1, IL23A, IL6, ING1, INHBE, INTS15,
ISM2, ITGA10, ITGA11, ITPRIP, KCNAB2, KCNIP3, KDM6B, KIAA2012, KLF5, KREMEN2, LHPP, LMF1, LRRC75B, LSM12P1, MAK, MAP2K2, MAP2K3, MBD1, MCF2L, MED16, MEGF6, METTL1, MICOS10-NBL1, MIDN, MPI,
MRPL23, MTATP6P11, MTCO2P25, MTRNR2L10, MTRNR2L6, NAB2, NDUFS7, NFKB2, NGEF, NLRC3, NMNAT2, NR1D1, NRARP, OR7E38P, OSCAR, OSGIN1, PCDHB3, PCDHB9, PCDHGB4, PCSK6, PDZD4, PEMT, PER1, PGF, PHLDA2,
PHLDA3, PIK3R5, PIK3R6, PISD, PKD1P1, PLA2G4C, PLK3, POLE4, POLL, POLR1C, PPAN-P2RY11, PPME1, PRAG1, PRSS36, PRTN3, PTGES3L-AARSD1, PTPRN2, RBCK1, RGS14, RHBDD2, RNASEK-C17orf49, RP11-108O10.8, RP11-159J3.1, RP11-166B2.1, RP11-212D19.4,
RP11-217O12.1, RP11-295K3.1, RP11-343C2.11, RP11-574F21.3, RP11-577H5.5, RP11-5A19.5, RP11-77K12.1, RP11-958N24.1, RP13-104F24.3, RPL13AP5, RPS10-NUDT3, RUSC2, SAPCD1, SAT1, SAXO4, SBNO2, SCGB2B2, SDSL, SERPINA1, SERTAD1, SH2D3C, SH3TC1, SHKBP1, SIRPB2, SLC16A6,
SLC1A4, SLC20A1, SLC2A1, SLC2A3, SLC30A1, SLC4A1, SLFNL1, SMOX, SMURF2P1, SNTB1, SOWAHD, SPATA2L, SPATA32, ST8SIA5, SUGCT, SYT12, TAPBPL, TBC1D2, TBC1D3H, TCIM, TFPI2, TIMM17B, TLE2, TMEM198, TMEM221,
TMEM39B, TNFRSF12A, TRAF4, TRIB3, TRIM74, TSLIG3C, TSPAN7, UBBP4, UBE2D4, UCN, UCP2, USP11, VGF, WAS, WASH4P, WASH7P, WDR45, WNT6, ZCCHC18, ZNF20, ZNF469, ZNF532, ZNF608, ZNG1F, ZSWIM3
